Gene list: FPL-64176
Species: Homo sapiens
Database: Enrichr library LINCS L1000 Chem Pert Consensus Sigs
Set type: genes differentially expressed after treatment with a drug or compound
Resource: https://maayanlab.cloud/sigcom-lincs/#/Download

Up-regulated or higher (247):
ACKR3, ACSL4, ACTR3, ADAM19, ADAMDEC1, ADIRF, AK4, AKAP12, ALDH18A1, AMIGO2, AQP4, ASH2L, ATP6V1D, BCL2A1, BMP2, BTK, C3, CA2, CADM1, CD58, CD69, CD9, CD99, CDC123, CDCA4,
CDH2, CFH, CHEK2, CHL1, CHMP2B, COL11A1, COL16A1, COL17A1, COMMD8, COMP, COX7A2, CXCL10, CXCL11, CXCL9, CYFIP1, DACT1, DCK, DHCR24, DKK3, DMAC2L, DOK5, DPYSL3, DRAM1, DYNLL1, EGR2,
EGR3, EHD4, ELK3, ENAH, ENC1, EPHB2, EREG, ETS2, EVI2A, EXOSC4, F3, FAP, FAS, FEZ1, FOSL1, FOXD1, FRZB, G0S2, GALNT1, GAP43, GATA6, GATC, GBP1, GBP2, GLTP,
GPNMB, GPX1, GPX3, GREM1, GRWD1, GSTM3, GSTO1, GTPBP8, HES1, HMGA2, HOMER1, HOPX, HP, HPRT1, HSBP1, HSD17B2, HTRA1, ID3, ID4, IER3, IFI27, IFI35, IFI44L, IFI6, IGFBP6,
IL1B, INHBA, INSIG1, ISG15, ISG20, ITGAE, ITGAV, JPT1, KLF10, KRT10, LAMC2, LAMP5, LDHA, LGALS3BP, LIF, LOX, LPXN, LSM1, LTBP1, LTBP2, LY96, LYRM1, MAB21L2, MAFF, MARCKSL1,
MCUB, MCUR1, MED28, MFAP5, MICAL2, MMP9, MREG, MRPL11, MRPL12, MRPL58, MRPS28, MRTO4, MSRB2, MX1, MX2, NCF4, NDUFB7, NGRN, NIP7, NLGN4X, NNMT, NPC2, NR3C1, NUP58, NXT1,
PAK1IP1, PCNA, PDLIM4, PDZD2, PHLDA1, PID1, PLCB3, PLK1, PLOD2, PLS3, PMP2, PNP, PPA1, PPIF, PRDX4, PTHLH, PTS, PUDP, PXMP2, QKI, RAC2, RARRES2, RBP1, RGCC, RNASET2,
RPA3, RPP38, RPS4Y1, RRP12, RUNX1, RUVBL1, S100A14, SAMSN1, SCG2, SCG5, SCRG1, SEH1L, SERPING1, SGCB, SIK1, SLC1A3, SLC25A14, SLC25A24, SLC2A1, SLC2A5, SLC30A1, SLC75A1, SMAD7, SMS, SMYD2,
SNRPB2, SOX9, SPHK1, SPON1, SRI, SST, STAP2, STK17A, STMN2, SUB1, SV2C, SYNDIG1, TAC1, TAGLN, TAGLN2, TEFM, TFF3, TFPT, TFRC, THBS1, THBS4, TIMM8B, TIMP3, TIPARP, TM2D3,
TMEM126B, TMEM160, TMEM164, TMEM165, TMEM50B, TNFRSF12A, TPM4, TRAPPC2L, TUBA4A, UBE2N, UGCG, UGT2B17, VAMP5, VDR, VSNL1, WASHC4, WSB2, WTAP, YWHAB, ZG16, ZNF124, ZNHIT3

Down-regulated or lower (240):
HLA-DQA1, DAB2, MYLIP, ABCC5, FNBP1, ALB, PROM1, SMG7, CBX7, PCOLCE, HSP90B1, PAN2, FAM13A, PPL, AOX1, NR2F1, AGTPBP1, CLDN4, HMOX1, SAT1, SORBS2, AMT, TBL1X, AKR1C3, DPP4,
PCK2, ERCC5, ANGPT2, CXADR, QPCT, SEL1L, RUNX3, PSME4, NPIPA1, HYOU1, COL4A5, RMND5A, FSTL1, SMARCC2, MARF1, MXI1, A2M, PSAP, PLCB4, CRYBG1, TNFSF10, PIP, EHF, PDZK1IP1, SLC38A2,
SERPINB9, MAGEA6, CCP110, SLC27A2, SRSF11, BAG3, PDE4A, ZDHHC11, TUBB2A, TRIB3, SETD5, TWIST1, TACSTD2, EXPH5, SPP1, LPIN1, GOLGA8H, STUB1, TXNIP, NBPF10, CASP10, MAGEA3, GABRP, E2F2, AZGP1,
MPDZ, SLC1A1, TRIB2, PPM1H, PMM2, ABLIM1, OLFM4, POMZP3, HERPUD1, MAGEA12, ALDH1A1, TMC5, CLU, RASA4, ESRP1, DACH1, GCLC, KDR, HSPA5, SPRY1, ZNF589, ENPP2, CAVIN2, TSC22D3, MGP,
MAP7, SLC3A1, TARP, RNF187, NUP210, CLPX, PAPSS2, RBM47, NOTCH2NLA, CD74, HECA, EFHD1, HNRNPA1, SYNE2, SLC5A6, SCUBE2, PER3, ENPP4, CPM, ZNF638, CLDN10, COL3A1, NTS, PNN, BBOX1,
BAZ2A, GDF15, PERP, EGFL6, CX3CL1, OGA, CLDN3, NKTR, KDM5A, DDIT4, TBC1D4, TFPI2, HPN, MAGEA1, NUMA1, EYA1, COCH, MTUS1, COL1A2, LGALS1, NQO2, CHMP4A, PXN, CCNB1, INSR,
ALDH1A2, FXR1, TARBP1, IQSEC1, KL, CSAD, SNCA, RBM26, MERTK, ZNF692, PGGHG, CEACAM1, COBLL1, FBP1, SHMT2, PRUNE2, CSGALNACT1, MTA1, PRP4K, SEC14L1, COL4A3, DDB2, ACADVL, PRAME, EDN1,
SCRIB, SVIL, TLE1, PILRB, RNF167, EDNRB, SLC16A6, CYP26A1, FCN1, CTBP2, ADA2, PDK4, SFRP1, PLXND1, GATA2, DNAJC12, IDH1, ERBB4, TBC1D8, CLGN, ZC3H7A, DLK1, TIMELESS, IRS2, ZFAND5,
RRBP1, GUSB, PTCH1, CPT1A, KHDC4, OSBPL10, ADGRF5, ADD3, MAP4K4, CHD8, SIRT3, CDK19, PFKM, HSPA6, FUS, KLHL24, WFDC1, ZBTB18, PLXNB2, NPR3, CA11, RAD23B, MPO, VTCN1, COL1A1,
CCDC28A, BCHE, EFNA1, SRRM2, ABCF3, RNF144A, TPD52, PRKACB, TNS2, TGFBR3, ADIPOR2, TSPYL2, IRF6, PLIN2, CDK5RAP3
